Organism: Homo sapiens
Source: Enrichr library LINCS L1000 Chem Pert
Set type: genes differentially expressed after treatment with a drug or compound
Resource: https://clue.io/

Up-regulated or higher (71):
ACTG2, ADGRG2, ATF3, CBLB, CCN1, CHRDL1, CITED2, CLC, COL14A1, CPE, CXCL2, CXCL8, CYP1B1, DDX3Y, DSP, DUSP1, EFEMP1, EGR1, FABP4, FOSB, GADD45A, GADD45B, GPX3, H2AC6, H2BC12,
H2BC12L, H2BC5, HES1, HOPX, IRS2, KDM5D, KLF2, KLF4, KLF6, LXN, MAFF, MMP7, MYH11, NCK1, NFIL3, NFKBIA, NIBAN1, NR1D2, NR3C1, NR4A2, NRIP1, PDE4B, PEG3, PLA2G2A, PMAIP1,
PRG2, RARRES1, RGS1, RGS2, RPL36, RPL38, RPS11, SERPINA3, SOD2, SOX4, ST6GALNAC2, SYNE2, TFAP2A, TFPI, TFPI2, TMEM100, TNFAIP3, TRIB2, TSC22D3, TXNIP, WSB1

Down-regulated or lower (41):
CALML4, CD44, CDK5R1, CTSB, CYP4B1, DNAJB1, EXOSC4, FASTKD5, GATM, GLUL, HOXC10, HSPA1A, IGKC, IGKV1-5, LAMB1, LAPTM4B, LEF1, LRRC17, MAGEA12, MAGEA3, MAGEA4, MAGEA6, MAN1A1, MAT2A, MEIS1,
MICAL2, MSX1, NETO2, NREP, OLFM4, PDGFA, PHLDA1, PLIN2, RGS5, S100A7, SKP2, SLC16A3, STEAP1, TFDP1, TNFRSF21, TPM2

Gene list: LJP006 MCF10A 3H-QL-X-138-10
